PTEN_KD_GDS4759_337_mouse_E16 primary cortical neuron cultures
Mus musculus (genes given as human orthologs), Harmonizome dataset GEO Signatures of Differentially Expressed Genes for Gene Perturbations

Study: GDS4759
Link: http://www.ncbi.nlm.nih.gov/geo/query/acc.cgi?acc=GDS4759
Set type: gene perturbation
Association: gene-gene associations by differential expression of gene A following perturbation of gene B
Measurement: gene expression by microarray

Increased expression (255):
ACAD11 ACAT2 ACO2 ADAMTS19 AEBP1 AGTR1 ANKRD66 AP1M1 APOE ASAH1 ATF5 ATP5F1A ATP5MC3 ATP5PD ATP6AP1 ATP6V0C ATRX B3GNT1 BASP1 BCAP29 BCAS1 BPIFC CA8 CALY CBFB
CC2D1B CCT5 CCT6A CGREF1 CHST1 CLCN1 CLN8 COMMD3-BMI1 COP1 COPZ1 CORO6 COX6B1 COXFA4 CR1L CREG1 CSDE1 CST3 CSTF2T CUL5 CYP2C8 CYSLTR2 DIXDC1 DKK4 DMWD DMXL2
DNAH12 DSTN DTX3 DUOX1 DUSP11 DYNLT5 EEF1A2 EIF2D EIF3G ELP5 ENG ENSA ERLIN2 ESPN ETFRF1 ETS2 EXOC5 FANCC FCF1 FLAD1 FRAS1 FRG1 FST FTL FUT9
GABRB1 GAS7 GCSH GPR17 GPX4 GTF3A HELB HIGD2A HNRNPH3 HNRNPL HORMAD1 HOXD13 HPRT1 HSBP1 HSD17B3 ICAM5 IGSF21 IKBKG IL11 IL2RA ISCU ITM2C ITSN2 JAGN1 KIF13A
KREMEN1 LANCL3 LBH LEAP2 LMO1 LNPK LTV1 MANF MBOAT4 MCTS1 MEIOB MID1IP1 MORF4L2 MPC1 MRPL10 MRPS6 MSANTD1 MSRA NAP1L3 NCKAP1 NDUFA13 NDUFA8 NDUFV3 NEXN NLRP14
NNAT NOL11 OAZ1 OLFM1 OSR2 PABPC5 PABPN1 PDE6H PDHA1 PDK4 PDXP PER3 PFKM PGAM5 PGK1 PLA2G7 PLPP7 PLS1 PNMA5 PNO1 POLR3H POU4F3 PPIA PPP2R1A PRDX5
PRICKLE2 PRIMA1 PRMT5 PRR14 PRR9 PRSS41 PSMB2 PSMB6 RAB11A RAB3A RABAC1 RAC3 RALYL RAMAC RFX7 RNF167 RPL10A RPL11 RPL15 RPL18 RPL18A RPL22 RPL36AL RPL38 RPL4
RPL8 RPLP0 RPS12 RPS14 RPS19 RPS26 RPS27A RPS29 RPS8 RSL1D1 RTN1 RYK S100A16 SCOC SCRG1 SERINC1 SERTAD1 SERTM1 SFRP2 SGMS1 SH3BGRL3 SH3GL3 SHCBP1 SLA SLC33A1
SLC35B1 SLC3A2 SLC4A4 SLC4A8 SLC7A3 SLC9A6 SLK SMDT1 SNTB1 SOX2 SPAG7 SPC25 SRPK3 SRRM4 STRA6 TACC2 TAGLN3 TALDO1 TAS2R4 TBCB TBPL1 TGM5 TGS1 TIMM8B TIMM9
TLK2 TMA7 TMEM160 TMEM205 TMEM218 TMEM50A TMX2 TRAPPC2 TRIM41 TSPAN13 TUBB2A TUBB2B TUSC3 UBAC2 UBE2E1 UBR4 UQCR11 VAV3 VBP1 VCP WDFY3 WDR55 WTIP YEATS4 YWHAH
ZFTRAF1 ZFYVE1 ZNF558 ZNF787 ZNF8

Decreased expression (222):
TRIM59 NMUR2 CRABP2 ADRB2 RABL2A MAP4K1 NUDT14 PCDHB8 ALLC ERP44 KLK11 F2 APBB1IP ARHGAP29 ABHD14B OLFML2A ACCSL TEX22 HNRNPUL2 NFE2 XKR8 RNASE1 FDFT1 NINJ2 P2RY6
CALML5 GPR18 SCIN ZNF644 SP2 MAEL TEKT4 TDRD5 ZNF750 HIPK2 ME2 TNFRSF18 PCDHB4 KCNJ5 CIAPIN1 LRFN4 EGFLAM PIWIL1 CPT1C OMP MRGPRX2 KCND3 ZNF217 IGFBP7 PADI1
CYP2C9 TLCD3B SERPINB1 SDAD1 NDUFS4 C1QTNF3 RNASE10 PLG ITPA NOP56 MBD3L1 CNN1 ACTRT2 ATM KRT26 NOL9 GCHFR TNFRSF13B FAM229A ZNF706 GPHN CBFA2T2 XKR5 EIF4E2 IL9
HCCS RASSF2 HYLS1 FMO1 TMPRSS13 CRIM1 HBZ TPSG1 ASAP3 TTC36 ALAS2 MARVELD2 GAST FYB1 UBQLN3 RB1CC1 CASP1 EML4 WASHC1 CWC15 ESRP1 MKNK1 ARSJ KCNH5 POPDC3
PYGO2 AMBP KRT20 UBQLN1 ZFPM1 ITGAM ARHGEF28 ULBP1 CCT6B SLAMF8 FAM161A CTRB2 CTNS GNAT1 MSH5 ABCB9 TREH BHMT EML3 XDH UBE2U TMEM121B TLL1 AHNAK PGLYRP2
FGG KERA TENT5C HEY2 IRF3 CYP1A2 TLR1 RARS1 ROBO4 SMOX STING1 KRT27 SPTBN4 CLDN5 VEZF1 GRIK2 ZBTB20 SMARCB1 RHBDD3 ACSF3 TNNC2 KCNK5 HEYL WNT2B TYW2
IMPA1 SLC12A6 SLC25A41 EPHA3 PGC PSMA1 PPP2R5B SOCS6 TNFSF4 PCM1 VAMP8 ZNF639 TMT1B PRSS35 KIAA1217 SYNGR4 SRPX2 TANC2 THOC1 HSPB9 SMARCC1 ABCC2 VEPH1 CELA2A HNRNPU
FAM47E USPL1 ECSCR IL17B OLFML1 TFAP2E VPS13C UBE2J1 GSTM1 AGTR2 DPPA5 NR0B2 TIMM23 AK1 SERPING1 CA2 STXBP3 RBL1 RAI2 SLC17A3 TCL1A OCA2 ZFX AADAC PARK7
SPAM1 CDC42SE1 CTXN3 WDHD1 LIM2 ZDHHC3 C5 ADAM32 ATP6V1E1 TACSTD2 TICAM1 SUDS3 CDH1 CAMK2G TXK SERPINA6 AGMO PCDHB6 CENPI PON1 ZNF276 HIRIP3
